Set: CPC001 HA1E 24H-herniarin-10.0
Species: Homo sapiens
Database: Enrichr library LINCS L1000 Chem Pert
Set type: genes differentially expressed after treatment with a drug or compound
Resource: https://clue.io/

Up-regulated or higher (44):
TBC1D1, NRIP3, TAF4, UBR7, RBPMS, OSBPL7, MARS1, RPL18, ZNF10, CDC14B, RBKS, CTNNAL1, WASHC3, ALX3, PSORS1C2, ENDOU, PARM1, RREB1, REEP4, ENPP1, CYP4A11, AOX1, SPINK2, FHL1, CTTN,
PRAF2, AXIN1, PAH, CAPG, H2BC8, YME1L1, BRD3OS, DENND3, CHAC1, ITGA2B, RPA1, ZNF821, SLC29A1, SOX11, NPM1, DDX19A, CYP1A2, HLA-DRA, NPEPL1

Down-regulated or lower (44):
- ABCB6 (ATP binding cassette subfamily B member 6 (LAN blood group))
- ADCY2 (adenylate cyclase 2)
- ADSS2 (adenylosuccinate synthase 2)
- AP1M2 (adaptor related protein complex 1 subunit mu 2)
- AP1S1 (adaptor related protein complex 1 subunit sigma 1)
- AP3D1 (adaptor related protein complex 3 subunit delta 1)
- APC2 (APC regulator of Wnt signaling pathway 2)
- ARFIP2 (ARF interacting protein 2)
- ARHGAP35 (Rho GTPase activating protein 35)
- B4GALT7 (beta-1,4-galactosyltransferase 7)
- C6orf62 (chromosome 6 open reading frame 62)
- CAPRIN2 (caprin family member 2)
- CASP1 (caspase 1)
- CCNF (cyclin F)
- COL8A1 (collagen type VIII alpha 1 chain)
- CPS1 (carbamoyl-phosphate synthase 1)
- DCPS (decapping enzyme, scavenger)
- DHRS2 (dehydrogenase/reductase 2)
- DPT (dermatopontin)
- DPYD (dihydropyrimidine dehydrogenase)
- DSCR4 (Down syndrome critical region 4)
- E2F4 (E2F transcription factor 4)
- EIF3M (eukaryotic translation initiation factor 3 subunit M)
- ERBB2 (erb-b2 receptor tyrosine kinase 2)
- FGFR2 (fibroblast growth factor receptor 2)
- FXR1 (FMR1 autosomal homolog 1)
- GATA3 (GATA binding protein 3)
- GTF2E2 (general transcription factor IIE subunit 2)
- GULP1 (GULP PTB domain containing engulfment adaptor 1)
- HADHA (hydroxyacyl-CoA dehydrogenase trifunctional multienzyme complex subunit alpha)
- HCG4B (HLA complex group 4B)
- HHEX (hematopoietically expressed homeobox)
- HLF (HLF transcription factor, PAR bZIP family member)
- HNF4A (hepatocyte nuclear factor 4 alpha)
- P2RY14 (purinergic receptor P2Y14)
- PRB1 (proline rich protein BstNI subfamily 1)
- PSMC6 (proteasome 26S subunit, ATPase 6)
- PTGS1 (prostaglandin-endoperoxide synthase 1)
- PTK2B (protein tyrosine kinase 2 beta)
- PUM2 (pumilio RNA binding family member 2)
- PVRIG (PVR related immunoglobulin domain containing)
- RALGDS (ral guanine nucleotide dissociation stimulator)
- SIRT5 (sirtuin 5)
- ZBTB35 (zinc finger and BTB domain containing 35)
